# LJP007 A375 24H-dinaciclib-10

Organism: Homo sapiens
Source: Enrichr library LINCS L1000 Chem Pert
Set type: genes differentially expressed after treatment with a drug or compound
Resource: https://clue.io/

Up-regulated or higher (199):
AAMDC, ADAMTS1, ADD3, ADH1B, ADH5, AKAP7, ALDH5A1, ALDH6A1, AMFR, ANXA6, APLP2, AQP1, ARHGAP4, ASMTL, ASRGL1, ATF3, ATP1A2, ATP2B4, BBLN, BEX1, BTG2, CALD1, CCL4, CCL8, CCN1,
CCND2, CD99, CDH11, CES1, CFD, CFLAR, CHAC1, CKB, CLU, COG5, COL1A1, COPS7A, COX17, CPE, CPM, CPVL, CSRP2, DACH1, DHCR24, DNPH1, DUSP1, EGFL6, EGR1, EID1, EIF5A,
ELN, ELOVL5, ENPP4, EPB41L3, EPHX1, ESR1, EXPH5, FBLN1, FGFR3, FGG, FGL2, FMO2, FOS, FOSB, G0S2, GADD45B, GALNT12, GLUL, GM2A, GPM6A, GPRASP1, GPX1, GREB1, GSTA4, GSTP1,
GUK1, GULP1, GUSBP3, H1-2, HACD2, HBB, HCP5, HEG1, HIP1, HLA-C, HLA-DQB1, HLA-F, HLA-G, HMGN5, HP, HSD11B1, ID1, ID3, ID4, IDH1, IDO1, IER3, IFITM1, IGFBP2, IGFBP5,
IL1R1, IL6ST, ITGA4, ITM2A, JUNB, JUND, KCNJ2, KRT19, LAMP3, LCN2, LEF1, LGR5, LHFPL6, LRBA, LRRC17, LTBP1, LYN, MAN1A1, MAOA, MAPK13, MDFIC, MDM2, MEIS1, MFAP4, MN1,
MSN, MSRA, NCAM1, NDN, NGRN, NHERF1, NR4A1, NR4A2, NTS, NUPR1, OLFM4, OLFML3, ORM1, P4HTM, PARM1, PCDH17, PCOLCE2, PFKM, PID1, PLAGL1, PLPPR4, PLVAP, PRKAG2, PRKAR2B, PRKCB,
PSAP, PSMB9, PTGS1, PTN, PTPRC, PTPRD, PTPRG, RAI2, RASGRP1, RBP1, REG1A, RGS5, RHOBTB3, RRP12, RSAD2, SCG2, SCGB1A1, SELENOP, SEPTIN6, SERPINA1, SERPING1, SFTPA2, SFTPB, SFTPC, SH2D1A,
SHC1, SLC35A3, SORD, SOX17, SPARCL1, STC1, STC2, TCF21, TCF4, TFPI2, TMEM259, TMEM47, TMSB15A, TPGS2, TRBC1, TSPAN5, TSPAN7, TYROBP, UCHL1, VPS28, WLS, ZNF264, ZNF532, ZSCAN18

Down-regulated or lower (118):
CCNB2, KCNN4, SMCO4, TFAP2B, UAP1, BCL2A1, KRT14, FCGBP, SHB, ADGRG6, VCP, KLK5, PRRC2C, SLC38A2, TBC1D4, NVL, TOP2A, CHORDC1, PARP2, NFIB, PTX3, SLC5A3, KRT23, NXN, FOSL1,
DEGS1, TYMS, CHERP, DTX4, DNTTIP2, RNPS1, TUBB4B, USP3, PSD3, NUP62, SERPINB5, LTF, PLIN2, PRPF4, CLTA, JCHAIN, CD164, ACAA1, DIPK1A, CDK7, TIMM9, STOML2, KPNB1, TM4SF1, CDC25B,
CANT1, CCNA2, SOX9, RAB14, PCNA, ELAVL1, MYBPC1, HOXA10, VCAM1, PNP, CLTC, TIMM17A, TGFBR2, VGLL4, COMP, TRAPPC3, KPNA2, IDI1, GLS, AMIGO2, ITPKB, SPOCK1, CXCL1, CALML5, SYNCRIP,
PCLAF, CEACAM5, TMX4, KRT6B, CEACAM1, KLK6, NOL11, MARCKSL1, MELK, FOXJ3, MRPS35, C2CD5, SLC12A2, PACSIN2, ADORA2B, ATMIN, S100P, KRT17, KRT7, SLC16A3, TXLNA, SLC1A1, CDC20, PUM1, JMJD6,
ACSL3, TCN1, HSPA8, TOB1, BAG3, MED17, IRS2, ITPR2, ATP1B1, CTSH, TM9SF3, TUBB3, TNPO1, EIF2S2, HPGD, HOXA5, NOP56, ZMYM2
